Organism: Homo sapiens
Source: Harmonizome dataset Tahoe Therapeutics Tahoe 100M Perturbation Atlas
Set type: drug perturbation
Association: gene-drug perturbation associations by differential expression of gene following drug perturbation
Measurement: gene expression by RNA-seq

Increased expression (100):
HSP90AB1 TOP2A PABPC1 VIM TSC22D2 UACA RPS12 ZC3HAV1 ARL6IP1 SPAG9 PTMA HSP90B1 KHDRBS1 RALGAPA1 SMC4 MKI67 RPLP0 FBXO11 SETD5 SRP54 RPL31 CLASP2 YAP1 DST CENPE
PSMA7 KMT2E CAPZA1 RTN4 PCBP2 NAMPT NPM1 SOX5 YBX1 LCORL PFN1 RPS6 YES1 RPL23 HNRNPC MACF1 TPX2 ADAM9 RPS6KC1 MKLN1 CKAP2 IGF2BP2 TRPS1 CCNA2 KMT2C
ANKRD28 CRISPLD1 MORF4L2 SPTBN1 PDGFC H1-0 STAT1 COPA ITGB1 HNRNPH1 DCBLD2 YWHAE NFKBIA ANK2 SGO2 NUSAP1 NR6A1 TNPO1 RAI1 MDM2 ZCCHC7 UBA2 TAX1BP1 CKAP5 RPL19
FIGN ATF7IP RNF145 RPL12 TCEA1 THOC2 ARHGAP15 ROBO1 BHLHE40 MYL6 ERO1A ZMYM2 RSF1 RPL26 RPL28 B2M TAF15 ADGRL2 PDE4D DLGAP5 RAD23B NOP58 GPBP1 TMSB4X COG5

Decreased expression (100):
CTNNA2, CADM2, CDH6, COL11A1, HMCN1, PCLO, HCN1, COL1A2, SLIT2, HS3ST5, PLPP1, COL3A1, SMG1, GPC3, NCOR1, IMMP2L, PEG10, ACTG1, ENAH, SEMA3D, CSMD3, ACTN4, LOC112694756, TENM3, UPP1,
SLC5A3, HSPD1, IGF2BP3, CABLES1, SORBS2, ANXA1, NR2F1, PPP1R12A, COL5A2, CDH4, CDH10, ZEB2, EEF2, ANKRD12, AUTS2, DNAH14, ENO1, NTM, TMTC2, PARD3B, SCD, EPHA3, DDAH1, GALNTL6, SYT1,
CAVIN1, ROCK2, MYO10, MAP4, GULP1, TMEM64, FUS, DNAJB1, ZNF292, GNB1, RBMS3, TAS2R14, LIN28B, FLNA, VGLL3, THBS1, NIBAN1, BRMS1L, IVNS1ABP, HNRNPL, TFRC, WASF2, USP25, COLGALT2, ICE1,
FER, CDK6, MTCL1, FAM171B, SKI, GNL3L, MDN1, PCDH11Y, ARID1A, BMPR1A, NEBL, SLC38A2, BAZ2B, GANAB, ARHGEF4, PUM1, BAZ1B, ZMYM4, CLIP2, USH2A, LPGAT1, YAF2, BICD1, MED13L, DOCK5

Gene list: Clopidogrel_NCI-H661
Clopidogrel perturbation in NCI-H661 cell line (Tahoe Therapeutics)
